Organism: Homo sapiens
Source: Harmonizome dataset LINCS L1000 CMAP Chemical Perturbation Consensus Signatures
Set type: small molecule perturbation
Association: gene-small molecule associations by differential expression of gene following small molecule perturbation
Measurement: gene expression by L1000 assay

Increased expression (30):
GLS USP7 FCN3 S100A3 MRPL28 FHL3 SAP30L-AS1 BGN ITPR3 NKX2-1 EPCAM PRPF3 IDH3G SFTPB ADGRF5 SFTPA2 DNASE1L1 ZNF358 BCL7B NDNF PPP1R13L ERICH1 ECHDC1 ESRP2 SFTPC
ZNF587 PMS2P5 SEH1L FOSL2 LINC01565

Decreased expression (33):
- COPS7A (COP9 signalosome subunit 7A)
- STYK1 (STY kinase 1)
- REG1A (regenerating family member 1 alpha)
- SLC7A4 (solute carrier family 7 member 4)
- UBA52 (ubiquitin A-52 residue ribosomal protein fusion product 1)
- REG3A (regenerating family member 3 alpha)
- NALF1 (NALCN channel auxiliary factor 1)
- PRDM10 (PR/SET domain 10)
- PEX5 (peroxisomal biogenesis factor 5)
- SPINK4 (serine peptidase inhibitor Kazal type 4)
- ADCYAP1 (adenylate cyclase activating polypeptide 1)
- POU4F2 (POU class 4 homeobox 2)
- DEFA5 (defensin alpha 5)
- ZNF507 (zinc finger protein 507)
- WBP11 (WW domain binding protein 11)
- ADAMTS12 (ADAM metallopeptidase with thrombospondin type 1 motif 12)
- REG1B (regenerating family member 1 beta)
- EIF1 (eukaryotic translation initiation factor 1)
- CALB2 (calbindin 2)
- CYP7A1 (cytochrome P450 family 7 subfamily A member 1)
- A1CF (APOBEC1 complementation factor)
- HRK (harakiri, BCL2 interacting protein)
- SRC (SRC proto-oncogene, non-receptor tyrosine kinase)
- ERCC4 (ERCC excision repair 4, endonuclease catalytic subunit)
- OR2F2 (olfactory receptor family 2 subfamily F member 2)
- NECAP1 (NECAP endocytosis associated 1)
- PNMA8A (PNMA family member 8A)
- ADTRP (androgen dependent TFPI regulating protein)
- SYNGR1 (synaptogyrin 1)
- NALF2 (NALCN channel auxiliary factor 2)
- SLC5A1 (solute carrier family 5 member 1)
- ARHGEF38 (Rho guanine nucleotide exchange factor 38)
- COL15A1 (collagen type XV alpha 1 chain)

Gene set: BRD-K54834493
